Organism: Homo sapiens
Source: Enrichr library LINCS L1000 Chem Pert Consensus Sigs
Set type: genes differentially expressed after treatment with a drug or compound
Resource: https://maayanlab.cloud/sigcom-lincs/#/Download

Up-regulated or higher (248):
ABCC4, ACOT7, ACOT9, ACSL1, ADIPOQ, ADIRF, ADM, AHNAK2, AKAP12, ALDH1A3, AMD1, APOLD1, AQP3, ARG2, ARHGEF4, ARID4B, ARNT2, ASNS, AZGP1, BANK1, BAZ1B, BHLHE41, BIRC3, BLNK, C1QA,
C1QB, C1S, CAPN1, CAPRIN2, CARD10, CASP10, CASP2, CAV1, CAV2, CCL19, CD38, CD40, CD79A, CD79B, CD9, CDA, CELSR2, CFD, CHRDL1, CHST15, CLC, CLCA4, CLU, CNP, COL4A3,
COPS7A, CPA3, CRABP2, CRCT1, CRNN, CRYBG1, CSF2RB, CSGALNACT1, CSRP2, CSTA, CTNND1, CTPS1, CX3CL1, CXCL11, CXCL14, CXCL9, DEFB1, DEPP1, DHRS11, DLD, DNAJB1, DNM1L, DNM3, DUSP5, EEF1A2,
EFNB2, EHD2, EHD3, EIF5A, ELOVL6, EMP1, EPS8L2, ERG, ETS2, FABP4, FAM107A, FASN, FCER1A, FGFBP1, FGFR3, FHL1, FOXF1, FSD1, G0S2, G3BP1, GADD45A, GALNT14, GJA1, GNG11, GPD1L,
GPRC5A, GREM1, HMGCS1, HNRNPH2, HSD11B1, HSPB8, ID3, IGFBP6, IGLL1, IL18, IL1RN, IL7R, IRAK1, ITGA3, ITGAE, JCHAIN, JMJD6, KANK2, KCNK3, KIAA0232, KIF5C, KLK10, KLK3, KRT13, KRT14,
KRT15, KRT5, KRT6A, LAMA5, LAMP5, LAT2, LCN2, LEF1, LEPR, MALL, MEOX2, MET, MGAM, MGLL, MMD, MMP7, MPRIP, MS4A1, MS4A4A, MTCL1, MTUS1, MYC, NBL1, NCF4, NEFH,
NELL2, NLRP2, NMU, NNMT, NPY, NR2F1, NRIP1, NRIP3, NTRK2, NUSAP1, OLR1, ORC1, P2RX5, PAX5, PCDH9, PCOLCE2, PDE2A, PDE4B, PDZD2, PDZK1, PFKFB3, PFKM, PGGHG, PHC1, PIK3C2B,
PILRB, PLCB3, PLTP, PLXNB2, POU2AF1, PRKAR2B, PRSS3, PRSS8, QDPR, RAPGEF2, RBM34, RCAN1, RGS5, RHOB, RND3, RNF19B, S100A2, S100A9, SCEL, SDC1, SEC14L1, SEL1L3, SERPINB6, SERPINI1, SFN,
SIK1, SLC1A3, SLC2A5, SLC6A8, SLC7A5, SLPI, SMC1A, SORBS1, SPINK5, SPINT2, SPRR1B, STK32B, STK39, STOM, STUB1, TACSTD2, TBC1D16, TBC1D9, TBL1XR1, TCL1A, TFPI2, TGFA, TGM2, TIMP4, TLN1,
TMEM164, TNIP1, TNS1, TPM2, TPSAB1, TPSB2, TRIB2, TRIP6, TRRAP, TSPAN13, TSPAN14, TST, TUFM, TUFT1, UBA1, UPP1, VEGFA, VPREB3, VWF, XPO7, YWHAH, ZNF185, ZNF586

Down-regulated or lower (247):
CHN2, SERPINA5, DSP, DACH1, MYL12B, TENT5A, ANXA6, PURA, NSA2, STAR, LUM, RAP2A, GPC3, RPP38, SCNM1, ANXA5, FOXA2, UFM1, ZC2HC1A, TIMM9, CREB3L1, SOX9, HSPA8, NQO1, ID2,
SCGB2A1, BEX3, HMG20B, DCLRE1C, SPA17, HAL, DMD, SLC38A1, FST, FICD, CLEC11A, PPP2R5C, TIMM22, EIF5, ACTA2, SVIL, POLR2I, HNMT, APOA1, SYNJ2, BRD2, F5, THBS2, RPS16, DNAJB9,
KDM3A, RBKS, RPS4Y1, MICAL2, STIMATE, GSTT1, EXT1, ACSS3, IFT52, SEC24D, CCNB1IP1, GASK1B, SEC31A, HSPA1A, DKK1, ACAT2, YIPF5, TESC, ALDH6A1, DFFA, RPS5, APOM, DDX10, ALB, APOA2,
PFDN4, KCTD14, CCL20, IKBKE, MPO, COL1A2, LRRFIP1, ZNF148, HACD3, CPVL, DDX3Y, ASPN, DST, CITED2, LGALS3, FDX1, SNX7, ATP5F1E, ZNF443, PTER, SSR2, FGA, EAPP, DAP, ABI2,
PPP2R5E, RBPJ, CNIH1, ATP5F1C, RPS25, TCF7, PFN2, SLIT2, NR1D2, ITIH2, SELENOP, ZNF277, STAM, ARCN1, MANF, AKR1C1, CLCA1, ATXN1, POPDC3, DPYSL3, SF3B5, TMEM230, HEXA, SH3YL1, ZW10,
ATRAID, RPL13, EIF3H, EEF1D, CLDN3, COL2A1, PAX6, FKBP14, YME1L1, SPHK1, KRT19, IL17RB, ERGIC3, TMEM123, AIP, GATA6, BPHL, CXCL2, CXCL8, SERP1, ASF1A, MAGT1, ZNF44, DAD1, COL3A1,
ADI1, KCTD12, SERPINA1, RPL39L, CREB3L2, AFP, ARMCX3, ENPP1, HSPA14, ZNF91, GPX2, GMDS, KDM5D, PAWR, CD99, SDF2L1, MT1F, ESD, POSTN, OVGP1, SERPINA3, UGT2B28, SPARC, TMEM259, SPTSSA,
GSTA4, PRRC1, EIF1AY, NUCB2, COL15A1, RNASET2, EFHD1, ITM2A, KDELR3, PLOD2, ARMCX2, APEX1, CCNB1, MAN2A1, GSTA1, EPCAM, RPN2, AHSG, DRC9, SAR1B, ADAMTS5, HERPUD1, HACD1, FBN1, GPHN,
TGFBI, SHTN1, TNFRSF11B, PDGFC, CDKN1B, ADO, STK10, YIF1A, CUTA, FAP, SEC61B, CRLF1, AKR1C3, CCT4, TBC1D8B, EIF1B, PHACTR2, U2AF1, MPC1, DLK1, OXA1L, TMEM260, ASGR2, PTDSS1, GCH1,
VNN1, SLC2A10, MLH1, APOB, KMT5B, PCNA, MRPL48, UCP2, THAP12, TMEM45A, PDIA5, ANG, PDIA3, SLC35G2, TTR, CCNG1, PEG3, OXTR, RGS10, EXPH5, AKR1C2, COPA

Set: Ficz
